IL17D
Homo sapiens, Harmonizome dataset LINCS L1000 CMAP CRISPR Knockout Consensus Signatures

interleukin 17D (NCBI Entrez Gene Database, 53342)

Link: https://ncbi.nlm.nih.gov/gene/53342
Set type: gene perturbation
Association: gene-gene associations by differential expression of gene A following perturbation of gene B
Measurement: gene expression by L1000 assay

Increased expression (250):
CEP15, LCN2, PRKCA, ENO2, NREP, ITGAE, BEX1, TRIB2, CDC42EP3, ACAT2, ALCAM, SSBP2, PRPF4, NUSAP1, NTS, WT1, POLE2, EPHB2, CXCL12, NR2F1, CLEC11A, RAPSN, FAR2, FADS1, SCG5,
ENC1, ID4, IDH2, CDH1, NELL2, DEGS1, NFATC3, MYB, ANXA6, CXCL1, AKT3, COG7, DLGAP5, PLAT, CRABP2, BIRC5, SNCA, ZDHHC6, PRUNE2, STEAP1, SCNN1A, MAMLD1, ADD3, BCL11A, SCD,
CHI3L1, RPS4Y1, S100A8, NUCKS1, RNF144A, PAK1, GINS2, SRGN, ARID4A, KLK6, ALOX5AP, LTBP1, CSTA, TRMT5, LAMP5, TRPV2, DCXR, DOK5, MAP2K6, KDM5D, CYP1B1, PCYOX1L, TARP, PRKACB, HADHA,
TMEM38B, KCTD12, DPYSL2, FTO, DEFA4, KIF15, ITGA4, LTA4H, PPP3CB, IPO13, BPI, SORD, FCN1, CCNA2, ARG1, PCSK1N, ASCL1, DPYD, AKR7A2, JPT2, IGFBP4, INSIG1, LMNB1, ARL3, UGCG,
GINS1, GCA, FGR, RNASE2, GNAQ, MLPH, SERPINA1, CD9, MUC16, RTN1, ASRGL1, DHFR, GPM6B, KIF20A, SALL2, CDC7, CEMIP, HMGB2, ELOVL6, CCL20, FXYD6, PRKDC, DACT1, SORL1, NEBL,
S100A9, NDRG3, CST7, ABCC4, LCP2, NR2F2, PITX3, CXCL3, CDK1, AZU1, EIF4E, RCBTB2, CDK14, RPA3, COPS7A, GPSM2, IKZF1, LTF, LPXN, ESR1, WWOX, OLFM1, DSCC1, NEIL3, GGCT,
PAPSS2, LGR5, SNAP25, FASN, LBR, CCNF, PECR, PRKAR2B, GRAMD1C, CLDN10, BCL2, ZBED8, RNASE3, THAP12, GLO1, WNT5A, GAS1, RLIG1, GREB1, KIF11, SPOCK2, PNMA2, ATXN7L3B, WDR7, SLC5A6,
ALDH5A1, CDKN1B, RNF167, MAGEH1, PRIM1, HAS2, FAM171A1, CHST1, SPC25, PDLIM3, FCER1A, PITPNC1, MSMO1, CLGN, EXTL2, APPL1, NSF, PIMREG, MAL, UNC119B, COL9A2, FAM234B, ZNF423, GATM, CDH11,
NQO1, PKM, BCL2A1, DCK, IDI1, PCTP, EMP2, CETN2, ADCY2, SERPINE2, SLC39A8, CD200, AMMECR1, ZNF274, RRS1, SMYD3, DPEP1, VANGL1, AZIN1, HPF1, HMGN2, WFDC2, NEO1, SLC44A4, SUMO3,
SYT1, SPRY2, ITM2C, PCNX4, CDH2, RGS4, CRYM, DBF4, PFKL, FXYD2, ABHD10, IMPDH2, DLEU1, CEACAM8, SDHAF3, CTSG, RAD51, PLGRKT, CDC42BPA, ACYP1, SPON1, RCAN1, ZBTB18, OGDHL, CLDN3

Decreased expression (248):
DNAJA3, IFI27, ISG15, PLAAT3, TENT5A, TM4SF1, FABP4, GNAS, PERP, IFI6, ATF3, MET, TSPAN13, IFIT1, CD163, HOPX, EFNA1, IFIT3, CXCL10, AREG, MALL, CD55, MIR22HG, NNMT, GPRC5A,
DOCK9, AQP1, SGK1, AMIGO2, MAP7, MX1, ALDH1A1, COL15A1, CHAC1, TPD52L1, C1QB, NEAT1, SPARCL1, PPARG, BST2, RNASE1, SERPING1, F13A1, TCIM, MAGEA3, TUFT1, PXDC1, HMOX1, VSIG4, ADIPOQ,
CLEC3B, ISG20, HSD17B2, HSPA1A, TSC22D2, ID1, MFAP5, RSAD2, ABCA8, FHL2, H2BC12, CFD, KRT17, PPL, VAMP8, ADIRF, MT1M, PARP12, IRF7, TNFSF10, SERPINB5, MTUS1, OASL, ABHD3, MVP,
RND3, S100A10, FILIP1L, MT1G, SPINK1, PMP22, TNNC1, DKK1, LUM, CRIP1, POLDIP2, H2AC6, VWF, GRK5, HSPB8, MAP3K7CL, CCL8, RNF6, C1QA, GNG11, NPY1R, RBPMS, CRYAB, CCNG2, RHOD,
KLF5, PLTP, DNAJB2, FADS3, GPX3, CDKN1A, PRSS23, ITPR3, F2RL1, DUSP5, FNDC3B, SLC39A14, IL18, IFI44L, SIK1, POLR2D, PHACTR2, GBP2, TMEM140, CD40, ECM1, MTCL1, OAS1, TRIM22, EIF5A,
PDGFD, L1CAM, MAN2A1, TXNIP, CTSE, KRT7, FKBP11, ADM, SMPDL3A, RGCC, CA2, EMP1, RNF128, TPD52, EIF5B, H2BC5, PLA2G2A, DDX21, LIMS1, AMDHD2, LGALS4, CDC34, HSPA6, FN1, TFPI,
RETSAT, ASNS, MYC, CD14, CAV1, ATP9A, TAP1, CDIPT, SPTBN1, CXCR4, LMO3, CXCL14, LIMCH1, ARMCX3, PDK4, LY96, CXCL11, CRCT1, MCL1, ASPH, CEBPB, TFF2, PLXND1, H1-2, TMBIM1,
PELI1, CTSA, MT1X, TSPAN8, RANBP2, KLHL41, OAS2, ELK3, GOLGB1, IFITM1, UBE2B, PLIN1, MT1H, SERINC1, SAT1, DSP, ABCC5, PPFIBP2, KCTD5, HECA, PRKCZ, FUCA1, IER5, SPINK2, CLIC3,
MEP1A, IL32, OAS3, ITSN2, LRPAP1, SWAP70, AKR1B10, MS4A4A, GAPDH, CLU, STK39, RIN2, TBX3, MGLL, ABCB1, CEACAM6, TNFRSF10B, SERPINB1, STAB1, IFIT2, MYO6, SQSTM1, EIF2S3, OSBPL10, EDN3,
MAGEA12, HSPH1, HLA-B, FOXO1, SLC26A3, AOC3, COQ8A, PCDH17, HMGN3, EZR, LAMB3, DNAJA1, FOLR2, SSH3, CHMP5, FSTL3, SLCO3A1, CXCL9, ERGIC2, TIPARP, ATP1B3, IGF2BP3, PSCA
